AC-70-KV26_0.01uM
Homo sapiens, Harmonizome dataset NIBR DRUG-seq U2OS MoA Box Gene Expression Profiles

Dose=0.01uM, 3-(4-(4-Chlorophenyl-4-hydroxypiperidino)methyl)indole, Dopamine D2 Antagonists targeting DRD2, HTR1E, HTR1F (Novartis, 133633)

Link: https://pubchem.ncbi.nlm.nih.gov/compound/133633
Set type: drug perturbation
Association: gene-drug perturbation associations by differential expression of gene following drug perturbation
Measurement: gene expression by RNA-seq

Increased expression (1):
- PPDPF (pancreatic progenitor cell differentiation and proliferation factor)

Decreased expression (11):
ATP6AP1, TBC1D17, CAMSAP2, ARF6, MTREX, HDGFL3, RBM4B, EML4, CNIH4, CBL, ATP6V1D
